# BRD-K68065987_MK-2206_A549_24_h_3.33_um

Organism: Homo sapiens
Source: Harmonizome dataset LINCS L1000 CMAP Signatures of Differentially Expressed Genes for Small Molecules
Set type: small molecule perturbation
Association: gene-small molecule associations by differential expression of gene following small molecule perturbation
Measurement: gene expression by L1000 assay

Increased expression (85):
RALGDS, PSAP, KLF6, LDLR, SYT1, FDPS, MSMO1, SFTPC, STOM, LAMP5, AKR1C2, CD44, CD8A, IL1R1, SFTPB, APOD, SCD, AMIGO2, ANXA4, DNAJB2, ETV1, HGF, ALDOC, TARP, PAPSS2,
KLRK1, CALHM2, DUSP6, PRF1, DPYSL2, PTGDS, GNLY, 1060P11.3, VAT1, LBH, IGFBP6, IDS, CHN1, SCGB1A1, SLC4A4, CXCL13, DUSP4, CDKN1C, ATP1A2, TXNIP, ANXA3, TNFSF10, NKG7, ABCA8, EPAS1,
CFH, FADS1, PAM, MYRF, MAF, GZMH, AGTR1, CCNG2, SLC39A8, FDFT1, ENPP2, SFTPA2, GZMK, F13A1, SLC6A15, RAB33A, GZMA, TM4SF4, CTSH, IGF1, TFPI, SLC12A2, C7, EVI2A, EEF1A2,
LGALS3BP, AKR1C1, TKT, INSIG1, LPCAT1, MME, GRN, FLRT2, MDFIC, CHN2

Decreased expression (23):
- FABP7 (fatty acid binding protein 7)
- SDC2 (syndecan 2)
- STAP2 (signal transducing adaptor family member 2)
- COL5A1 (collagen type V alpha 1 chain)
- PHGDH (phosphoglycerate dehydrogenase)
- SOX9 (SRY-box transcription factor 9)
- TIAM1 (TIAM Rac1 associated GEF 1)
- CD74 (CD74 molecule)
- KRT13 (keratin 13)
- JUNB (JunB proto-oncogene, AP-1 transcription factor subunit)
- TMEM158 (transmembrane protein 158)
- CREB1 (cAMP responsive element binding protein 1)
- GAL (galanin and GMAP prepropeptide)
- ATF3 (activating transcription factor 3)
- ASNS (asparagine synthetase (glutamine-hydrolyzing))
- PEG10 (paternally expressed 10)
- MYB (MYB proto-oncogene, transcription factor)
- SLC5A6 (solute carrier family 5 member 6)
- TNC (tenascin C)
- DHRS2 (dehydrogenase/reductase 2)
- AZGP1 (alpha-2-glycoprotein 1, zinc-binding)
- EXOSC4 (exosome component 4)
- KRT15 (keratin 15)
